# CPC006 COV644 6H-BRD-K05649647-20.0

Organism: Homo sapiens
Source: Enrichr library LINCS L1000 Chem Pert
Set type: genes differentially expressed after treatment with a drug or compound
Resource: https://clue.io/

Up-regulated or higher (87):
- SPPL2B (signal peptide peptidase like 2B)
- CALD1 (caldesmon 1)
- ATP2B2 (ATPase plasma membrane Ca2+ transporting 2)
- ADH5 (alcohol dehydrogenase 5 (class III), chi polypeptide)
- FAM131B (family with sequence similarity 131 member B)
- PLXNA1 (plexin A1)
- DHRS12 (dehydrogenase/reductase 12)
- CROCC (ciliary rootlet coiled-coil, rootletin)
- DHRS7 (dehydrogenase/reductase 7)
- SLC22A1 (solute carrier family 22 member 1)
- GADD45A (growth arrest and DNA damage inducible alpha)
- COPZ2 (coat protein complex I subunit zeta 2)
- FAM234B (family with sequence similarity 234 member B)
- ASRGL1 (asparaginase and isoaspartyl peptidase 1)
- CAT (catalase)
- ITCH (itchy E3 ubiquitin protein ligase)
- PLXDC1 (plexin domain containing 1)
- SLC30A10 (solute carrier family 30 member 10)
- JUN (Jun proto-oncogene, AP-1 transcription factor subunit)
- PLXNB1 (plexin B1)
- UBQLN2 (ubiquilin 2)
- CRLF2 (cytokine receptor like factor 2)
- RFPL2 (ret finger protein like 2)
- STAT1 (signal transducer and activator of transcription 1)
- PODXL (podocalyxin like)
- C6orf62 (chromosome 6 open reading frame 62)
- YJU2 (YJU2 splicing factor homolog)
- RBM15B (RNA binding motif protein 15B)
- CDK18 (cyclin dependent kinase 18)
- CCDC59 (coiled-coil domain containing 59)
- FSCN1 (fascin actin-bundling protein 1)
- CDC42BPA (CDC42 binding protein kinase alpha)
- CCL25 (C-C motif chemokine ligand 25)
- CAMK1D (calcium/calmodulin dependent protein kinase ID)
- SNAPC3 (small nuclear RNA activating complex polypeptide 3)
- SOX11 (SRY-box transcription factor 11)
- OR7C1 (olfactory receptor family 7 subfamily C member 1)
- KCND3 (potassium voltage-gated channel subfamily D member 3)
- RFX1 (regulatory factor X1)
- SLC38A6 (solute carrier family 38 member 6)
- SOD2 (superoxide dismutase 2)
- BAZ2A (bromodomain adjacent to zinc finger domain 2A)
- MSX1 (msh homeobox 1)
- ITFG2 (integrin alpha FG-GAP repeat containing 2)
- RAD50 (RAD50 double strand break repair protein)
- SMNDC1 (survival motor neuron domain containing 1)
- ASGR2 (asialoglycoprotein receptor 2)
- ADPRH (ADP-ribosylarginine hydrolase)
- RPL31 (ribosomal protein L31)
- BCL2L13 (BCL2 like 13)
- PKP3 (plakophilin 3)
- FAM120A (family with sequence similarity 120 member A)
- FKBP1A (FKBP prolyl isomerase 1A)
- CRB1 (crumbs cell polarity complex component 1)
- CFAP410 (cilia and flagella associated protein 410)
- IFNA2 (interferon alpha 2)
- CCR9 (C-C motif chemokine receptor 9)
- L3MBTL1 (L3MBTL histone methyl-lysine binding protein 1)
- MAP1A (microtubule associated protein 1A)
- GDI2 (GDP dissociation inhibitor 2)
- SRGN (serglycin)
- ATP2C1 (ATPase secretory pathway Ca2+ transporting 1)
- MVB12B (multivesicular body subunit 12B)
- LEF1 (lymphoid enhancer binding factor 1)
- PPP1R14B (protein phosphatase 1 regulatory inhibitor subunit 14B)
- VEGFA (vascular endothelial growth factor A)
- C5 (complement C5)
- SQLE (squalene epoxidase)
- PYCR1 (pyrroline-5-carboxylate reductase 1)
- PRCP (prolylcarboxypeptidase)
- ACTN2 (actinin alpha 2)
- SLC38A7 (solute carrier family 38 member 7)
- APOC4 (apolipoprotein C4)
- DSN1 (DSN1 component of MIS12 kinetochore complex)
- C11orf71 (chromosome 11 open reading frame 71)
- H4C4 (H4 clustered histone 4)
- ATP5F1E (ATP synthase F1 subunit epsilon)
- ECHDC1 (ethylmalonyl-CoA decarboxylase 1)
- FAIM (Fas apoptotic inhibitory molecule)
- POLR3F (RNA polymerase III subunit F)
- AKR1C3 (aldo-keto reductase family 1 member C3)
- HSPA13 (heat shock protein family A (Hsp70) member 13)
- FAM149B1 (family with sequence similarity 149 member B1)
- GYG2 (glycogenin 2)
- AP1S1 (adaptor related protein complex 1 subunit sigma 1)
- SRC (SRC proto-oncogene, non-receptor tyrosine kinase)
- GLI2 (GLI family zinc finger 2)

Down-regulated or lower (76):
AAGAB, ACTL7A, ACYP2, AFF1, ALDH6A1, ALG12, ANKRA2, ANKRD12, AP3S2, ASB8, ATF4, ATP2A3, B9D2, BBIP1, BHMT2, BSPRY, BZW1, C2orf68, CASKIN2, CASP10, CCL4, CD53, CD81, CDC23, CDK16,
CENPC, CHL1, CHN2, CLN3, CNKSR1, COX7C, CPA2, CSF2RA, CSF3R, CXCR3, CYP2C9, DCAF6, DDX4, DKFZP434A062, DNAH17, DNPH1, DOCK6, DRAP1, EML3, EP300, ERAL1, EXOSC2, GAPDH, GATA3, GFRA1,
GTF2F1, HAVCR1, HCG4B, HEG1, HFE, HUNK, HUS1, IGF2R, IQGAP1, ITIH4, LBP, LHFPL6, MAPKBP1, MRGBP, NPR2, NRG1, PTPRO, RB1, RBPJ, RGS10, RPAIN, TBPL1, TOR1A, YRDC, ZNF148,
ZNF862
